Friedreich Ataxia Markers In Lymphoblast Cells GSE5040
Homo sapiens, Enrichr library HDSigDB Human 2021

Study: GSE5040
Set type: gene signatures collected for Huntington's disease research
Resource: https://www.hdinhd.org/

Genes (31):
XCL1 IGHG3 IGKV1-8 FXYD2 IGKV1-12 RNF157 XCL2 CRYM HLA-DQB1 TNFRSF21 SLC12A8 IGKC IGKV1D-8 FXN IGKV4-1 IGKV1OR2-108 HLA-DQB2 IGHG1 LIN7A LAPTM4B IGKV1-33 IGHG4 HLA-DQA2 IGHM IGKV1D-33
RBPMS COL5A1 HLA-DQA1 IGKV1D-43 FARP1 IGHG2
